# adipiodone-3111

Organism: Homo sapiens
Source: Harmonizome dataset CMAP Signatures of Differentially Expressed Genes for Small Molecules
Set type: small molecule perturbation
Association: gene-small molecule associations by differential expression of gene following small molecule perturbation
Measurement: gene expression by microarray

Increased expression (100):
ABCG1, AHCYL2, ALAD, ALDH3A1, ALG12, AMDHD2, ANGPTL2, ARHGEF11, ASIC2, BICRA, BLTP1, CA1, CA9, CACNB3, CCDC57, CD36, CD47, CD6, CELSR1, CILP, CLEC11A, COBLL1, COL10A1, COLQ, CPSF1,
CREB5, CRYBG2, CTSF, DCAKD, DPYSL3, DYRK1A, ELK4, ENDOD1, EPHB4, FAAH, FAM76A, FN1, FSTL3, GFOD2, GNG12, GNL1, GPC1, GSPT1, HBB, HCG4, HFE, IGF1R, IGHG1, IL21R, KAT2A,
KCNK10, LMAN2, LPAL2, MAU2, MAX, MICAL2, MOG, MTHFR, NBL1, NOX1, NRP2, NUP54, OLFML2A, OSBPL10, P4HA2, PALS1, PCDH17, PEX14, PLA2G4C, PLEKHF1, PPARD, PREX2, PRKCH, PRKD2, QTRT1,
RAD52, RASGRP3, RGS12, SBNO2, SEMA4F, SIDT2, SLAMF8, SNAPC2, SORBS3, SPIB, SPTB, SRR, ST3GAL2, SWAP70, SYCP1, TAPT1, TGFB1, THBS1, TMEM63A, TNFAIP1, TNIK, TP53I11, TPTE, ZC3H3, ZNF276

Decreased expression (99):
A1CF, ABCC2, ACADS, ACOX2, AEN, APOBEC2, ASB6, ATG10, AVPI1, B3GNT1, C1orf105, CBFA2T3, CBR3, CDK3, CHRNA9, CILK1, CLEC4E, COL9A2, COPG2IT1, CTSV, CWC25, CXCL2, DBF4B, DENND1C, DENND2B,
DNAAF2, ENTPD6, EXOSC1, FAM50B, FBRS, FGF9, FLJ21369, FOXO4, FRS3, GABRB2, GTF2F2, H2AC13, H2AC14, H4C4, HRAS, IDI2-AS1, IL1RAPL2, IL2, INF2, IQSEC2, ISG15, JAM2, KIT, KLF1, KLRG1,
LINC00216, LOC100131510, LSM14B, LTBP3, LY6E, MATK, MB, MMP9, MX1, MYO19, MYOZ1, NECTIN2, NOC4L, OR1D2, P2RY1, PARG, PDGFRL, PID1, PLCD1, PMFBP1, RAB13, RAB3D, RAP1GAP2, RFNG, RHBDF2,
RPL23AP32, RRP9, SCD5, SIK1, SLITRK5, TAF13, TCTN2, TERT, TM7SF2, TMC5, TMEM120B, TMEM184C, TMEM212, TONSL, TRAF1, UBE2NL, WNT16, XPNPEP3, ZMAT5, ZNF225, ZNF492, ZNF528, ZNF778, ZNF862
